# CPC011 PC3 24H-docetaxel-10.0

Organism: Homo sapiens
Source: Enrichr library LINCS L1000 Chem Pert
Set type: genes differentially expressed after treatment with a drug or compound
Resource: https://clue.io/

Up-regulated or higher (30):
- AP3S2 (adaptor related protein complex 3 subunit sigma 2)
- ATF7IP (activating transcription factor 7 interacting protein)
- BRD3OS (BRD3 opposite strand)
- CCND2 (cyclin D2)
- CEP104 (centrosomal protein 104)
- CEP68 (centrosomal protein 68)
- CFLAR (CASP8 and FADD like apoptosis regulator)
- CPNE6 (copine 6)
- EI24 (EI24 autophagy associated transmembrane protein)
- EMC7 (ER membrane protein complex subunit 7)
- ENSA (endosulfine alpha)
- FAM234B (family with sequence similarity 234 member B)
- HCG4B (HLA complex group 4B)
- HNRNPR (heterogeneous nuclear ribonucleoprotein R)
- ITGB5 (integrin subunit beta 5)
- ITGB6 (integrin subunit beta 6)
- MIA2 (MIA SH3 domain ER export factor 2)
- NPEPL1 (aminopeptidase like 1)
- NR2E3 (nuclear receptor subfamily 2 group E member 3)
- PKLR (pyruvate kinase L/R)
- PPP2R5A (protein phosphatase 2 regulatory subunit B'alpha)
- PRDM10 (PR/SET domain 10)
- PRDM16 (PR/SET domain 16)
- PVR (PVR cell adhesion molecule)
- REEP4 (receptor accessory protein 4)
- RENBP (renin binding protein)
- TAF1A (TATA-box binding protein associated factor, RNA polymerase I subunit A)
- WNT7A (Wnt family member 7A)
- WSB2 (WD repeat and SOCS box containing 2)
- ZNF10 (zinc finger protein 10)

Down-regulated or lower (43):
- ATXN7L1 (ataxin 7 like 1)
- CTNNAL1 (catenin alpha like 1)
- BLK (BLK proto-oncogene, Src family tyrosine kinase)
- LSR (lipolysis stimulated lipoprotein receptor)
- EPB41L1 (erythrocyte membrane protein band 4.1 like 1)
- AMD1 (adenosylmethionine decarboxylase 1)
- COLGALT2 (collagen beta(1-O)galactosyltransferase 2)
- TM9SF3 (transmembrane 9 superfamily member 3)
- CHN2 (chimerin 2)
- GABRR2 (gamma-aminobutyric acid type A receptor subunit rho2)
- ADM (adrenomedullin)
- CACNB1 (calcium voltage-gated channel auxiliary subunit beta 1)
- CLEC1B (C-type lectin domain family 1 member B)
- MIF (macrophage migration inhibitory factor)
- FOLH1 (folate hydrolase 1)
- SYPL1 (synaptophysin like 1)
- FGFR1 (fibroblast growth factor receptor 1)
- BECN1 (beclin 1)
- CALM3 (calmodulin 3)
- SOS2 (SOS Ras/Rho guanine nucleotide exchange factor 2)
- LRRC41 (leucine rich repeat containing 41)
- PLEKHH3 (pleckstrin homology, MyTH4 and FERM domain containing H3)
- CASP10 (caspase 10)
- CALCRL (calcitonin receptor like receptor)
- ZDHHC6 (zDHHC palmitoyltransferase 6)
- ASGR2 (asialoglycoprotein receptor 2)
- MYL9 (myosin light chain 9)
- ALDOA (aldolase, fructose-bisphosphate A)
- CDC16 (cell division cycle 16)
- NPRL3 (NPR3 like, GATOR1 complex subunit)
- CDKN1A (cyclin dependent kinase inhibitor 1A)
- GABRG2 (gamma-aminobutyric acid type A receptor subunit gamma2)
- WASF3 (WASP family member 3)
- ALDH9A1 (aldehyde dehydrogenase 9 family member A1)
- EBLN2 (endogenous Bornavirus like nucleoprotein 2)
- C3 (complement C3)
- MISP (mitotic spindle positioning)
- RUVBL1 (RuvB like AAA ATPase 1)
- CES3 (carboxylesterase 3)
- FST (follistatin)
- DUSP3 (dual specificity phosphatase 3)
- ADGRE3 (adhesion G protein-coupled receptor E3)
- APOC4 (apolipoprotein C4)
